LJP009 A549 24H-mitoxantrone-10
Homo sapiens, Enrichr library LINCS L1000 Chem Pert

Set type: genes differentially expressed after treatment with a drug or compound
Resource: https://clue.io/

Up-regulated or higher (102):
GPNMB, EGR2, PEG3, ZFPM2, PRDX2, FUCA1, H2AC6, ATF3, ZMAT3, PMAIP1, ZNF423, PCK1, MIR22HG, POSTN, GSN, APOLD1, HLA-DQA1, COL3A1, SERPINE1, JAM2, FGFR2, TRIM29, SLC26A3, DSP, CD9,
C6orf62, SCPEP1, THBS2, CXCR4, IFITM1, MEF2C, FHL1, TUFT1, VNN1, TMT1A, IRF6, MFAP5, DST, GADD45A, H2BC5, BTG2, TKTL1, FEZ1, VWA5A, FST, STK10, CCNG2, H2BC12L, TENT5A, EGR1,
COL6A3, CDC50B, ACKR3, FOXO4, GATA2, GPX3, MYCL, CCN1, H2BC12, CD52, KLF4, IER5, IGFBP7, FZD6, CAPG, ID4, SULF1, RGS5, BEX4, CPE, SFN, CADM1, H1-2, SCGB2A2, GAGE3,
TIMP3, EPAS1, SPARCL1, INPP1, PERP, IGFBP2, ADAMDEC1, IFI27, KCNMA1, TXNIP, ERBB4, CES1, SNAI2, BTG3, APLP2, CXCL10, TSPAN7, TFAP2A, BMP2, KRT5, CXCL13, CDKN1A, FOS, GAS6, RNASE1,
SYNE3, DHRS2

Down-regulated or lower (48):
ALDH3A1, AMD1, ASCC3, ATP1B1, BRCA1, CCNA2, CCNB2, CENPF, CLTC, CSGALNACT1, CXCL14, DKK1, DLGAP5, EPRS1, FGA, FGB, FGG, GLOD4, HMOX1, HPGD, IARS1, KIF11, KYNU, LBR, MAP2K6,
MCM3, MDFIC, MELK, MRPL12, MTHFD1, MTUS1, MYO10, NETO2, NRIP1, OPN3, POLE2, PRKDC, PYCR1, TARS1, TBL1X, TCN1, TESC, TFF1, TM4SF1, TOP2A, VCAN, XPO7, YARS1
